Organism: Homo sapiens
Source: BioGRID ORCS
Library: Human CRISPR Library v.1.1 (CRISPRn, knockout, Cas9)
Format: Pool, negative selection
Genes scored: 17995
Analysis: BAGEL
Hit criterion: Score.1 (Bayes Factor) > 0.0
Study: Behan FM (2019), PMID 30971826

Hits (1192):
YRDC, XPO1, UPF2, UBL5, UBE2I, THOC2, TBC1D3F, SPC25, SNRPG, SNRPE, SNRPD3, SNRPA1, SMU1, SF3B3, SF3B6, SF1, RSL24D1, RPS7, RPS5, RPS4X, RPS3, RPS28, RPS23, RPS21, RPS20,
RPS2, RPS19, RPS18, RPS15A, RPS15, RPS12, RPL8, RPL5, RPL37A, RPL34, RPL31, RPL3, RPL21, RPL19, RPL18A, RPL15, RPL12, RPL11, RPA1, RGPD6, RAN, RAD51, PSMA3, PSMA1, PRPF38A,
PPIA, POLR2K, POLD1, PHB2, PCNA, NPIPA5, NOP58, SNU13, LCE1E, KLF5, KIF23, HSPA8, HMHB1, HMGCS1, H2BC15, H2BC9, H2BC7, H2BC3, GTF2B, GINS2, FAM86B1, ERH, EIF3F, DNM2, CDC27,
CCNK, BIRC5, ABCE1, RPL7L1, RPL23, UBA52, RPL27A, RBM39, ATP6V0C, FAU, RPL13, TUBG1, GTPBP4, XAB2, SMC4, ANAPC10, GINS1, PRPF19, EIF4A3, DTYMK, EIF4A1, CDC7, PHB1, RPS11, RBM17,
PPP1R10, MCM7, RPLP1, KRAS, CCT6A, RPS8, OGT, TICRR, SRP19, KIF11, MTBP, SNRPF, HEATR1, RRN3, PDPK1, POLR2A, DHFR, RRM1, BCL2L1, VPS25, CENPM, ACTR10, PLK1, PSMB3, SARS1,
TOP2A, WDR33, COPB2, PSMA6, MED11, AARS1, RPA3, ORC6, POP5, AURKB, GINS4, SOD1, NSF, CAPZB, RPL10A, CDK1, NARS1, PCYT1A, LTO1, GMPS, CNOT3, POLR1F, CRNKL1, ATP6V0D1, NUP160,
ATP6V1A, RPL36A, SS18L2, CENPW, SCD, EIF6, LSM2, SNRPD1, RPL30, WDR43, HSPA9, ECD, ANAPC1, MED20, CDC45, RBMX, SIN3A, SRSF3, SAE1, NEDD8, NIP7, PSMD12, POLR2F, RANGAP1, NCAPG2,
PSMC3, COPS5, USP39, RBM14, RPL7, PHF5A, TARDBP, PPP4C, NPLOC4, MAT2A, SNAPC1, ESPL1, SPOUT1, IMP3, DHX9, DHDDS, MAD2L1, KAT8, PAK1IP1, PSMD2, YARS1, ARIH1, PSMD11, CSNK1A1, PRPF8,
RFC5, ALYREF, SBDS, RUVBL2, PPIAL4G, YKT6, COPS8, NCAPG, PPIL2, SPC24, TPX2, PUF60, MPHOSPH10, CKAP5, NAA50, TTC1, VCP, MCM2, EIF3B, RSL1D1, UBTF, SDAD1, SEM1, CSTF3, ELOC,
POLR2H, TAF6, ELL, LSM4, RPS14, SART3, ATP6V1B2, ACTL6A, XRCC6, CIAO3, DCLRE1B, DARS1, RPLP0, TONSL, LSM3, TRAPPC2, MAK16, PSMA7, TSR2, SRSF7, RPF2, CPSF3, GSPT1, NUTF2, EEF2,
BCLAF1, RPL17, EIF2B3, ERCC3, SNUPN, NUP93, DHX37, SRP54, IGBP1, STX4, RBX1, BCL2L2-PABPN1, HNRNPL, NEDD1, KRTAP9-4, RPL26, PRPF31, RPL38, TINF2, GRWD1, RPL6, RPL23A, TCP1, TAF1B, PRELID1,
ARL2, LUC7L3, RPSA, PSMB1, DTL, UTP15, PRMT1, DDX21, PDCD2, RPS6, DENR, DDX56, PSMD3, NDUFC2-KCTD14, TXNL4B, AP2M1, GYPE, PRPF38B, PFN1, MED14, USP7, DUT, GNL2, SUPT16H, MYC,
MCM5, SKIC8, TUT1, EIF1, PLK4, SRSF2, LAS1L, CCT4, SRSF1, CDT1, FARSB, RPL36, PSMB4, NAT10, DDX47, RABGGTB, SEC61A1, NMD3, TRIM49D1, SRBD1, IARS1, CSE1L, LSM7, UFD1, HAUS3,
CFAP298, CTDP1, NIFK, EIF2S2, SUPT4H1, PSMC5, LCE1A, GPN2, HNRNPK, AK6, CDC123, RBM25, FIP1L1, RAD51C, EXOSC4, CENPC, CDC37, SEH1L, PRIM1, PKMYT1, NAA38, TTC27, RPLP2, CDC20, PRELID3B,
GMPPB, SNRNP70, RPL18, SNRNP25, MED6, EFTUD2, RPAP1, ATP6AP1, NAA20, PFDN6, DMAP1, ZNHIT2, PSMC1, DAD1, CCT3, USP36, NOP16, RPS10, GRB2, GNL3, ATP6V1E1, PCBP1, DDOST, SPRTN, POLR2G,
SEC13, SNRPD2, H3C14, SF3B4, SNAP23, DDX20, NUS1, QARS1, CDK9, POLR2B, TERF1, RPS24, PCBP2, DDX54, KRR1, PAFAH1B1, INTS9, LIMS4, TUBGCP4, COX7B, CENPE, NUDC, COPB1, COPA, RPS9,
RNMT, MCM6, PSG2, PSMA2, PMF1, GTF2A2, NUBP1, COPS6, EIF3A, SLU7, TNPO3, EIF2B2, ATP5F1A, CMPK1, DDX49, AP2S1, THOC7, DDX52, PSMC4, UMPS, WDR75, CARS1, PES1, STRAP, NOB1,
PRAMEF6, NCAPH2, POLR2C, UTP20, FPGS, TRMT112, SACM1L, BUD31, TCEAL7, EPRS1, ALDOA, RPL13A, TXNL4A, TRAPPC3, EFR3A, DHPS, AKIRIN2, NCAPH, RPS16, SSRP1, UTP6, LSG1, BYSL, RPS13, SLC4A7,
PNN, INTS6, KDM2A, MED31, ILF2, KPNB1, CCDC59, TARS1, RIOK1, COPS2, SENP6, AHCTF1, NRF1, RPL32, NUDT21, AAMP, H3C13, TSG101, EIF3E, SNAPC4, IGF1R, URB1, EXOSC9, KIN, H2BC11,
SCAP, CHEK1, AATF, RHEB, RPA2, H2BC4, SF3A3, EXOSC6, SLC9B1, ABCB7, SNRNP200, 729574, KRTAP4-4, SAMM50, TAF1, EIF3D, NPAT, EIF3I, NELFA, RPL27, ADSL, PSMC6, MDN1, NLE1, PSMB2,
EIF2B4, CENPK, POLR2L, IPO13, PAM16, NOL8, MRPL17, RMP64, TYMS, POLR1C, INO80, DDX18, BUD23, NUP43, TOP1, NUF2, UPF1, TTC4, GABPA, NAPA, MRPS10, ACIN1, EIF5A, VCY, FCF1,
TTC7A, PPAN, TOPBP1, ATP6AP2, DDX39B, EIF4G1, CDC5L, NDUFA5, DDX10, U2SURP, EIF2B5, WARS1, DYNC1I2, INTS11, ACTB, RAMAC, CTNNB1, NKAP, SASS6, AFG3L2, ANKLE2, TOP3A, DBR1, THAP5, DBF4,
SMC5, EIF2S3, LARS1, ZNF207, VRK1, NUDT4, COPG1, KANSL3, NSL1, ATP2A2, TOMM22, RAD17, ISCU, PRAMEF5, RARS1, ECT2, CDK6, DKC1, RBBP5, MARS1, CLP1, TUBA1C, CCT5, PSMA5, RPL4,
WDR46, ERVW-1, SPDL1, NUP98, DHX15, PSMB6, ATP6V1G1, PSMD4, BCAS2, MMS22L, NAMPT, POLR2D, PPP1CA, TRAPPC1, CHCHD4, CCT8, POLR3F, HAUS7, LCE2A, SF3A1, KRTAP4-11, PSMD6, SSX4, NOL7, RPL24,
CENPN, SMARCB1, ATP6V1F, HSP90B1, AKR1B15, KBTBD2, GGTLC2, TIMM9, INCENP, PDCD7, RCL1, NCBP1, WDR82, TBCB, BUB1, TRAPPC8, ANAPC4, SMARCA5, GEMIN4, RTF2, XRCC3, COPZ1, MAD2L1BP, WDHD1, DDA1,
MTREX, DHX16, GTF2E1, CDC16, C19orf53, RRP9, CUL3, GGPS1, CCT7, GABPB1, KIF18A, DDB1, CTNNBL1, CENPI, PTPN11, UTP4, HNRNPU, ING3, SDE2, ISG20L2, HCFC1, COP1, CLSPN, RRM2, RPL14,
IMPDH2, CCNA2, POLR3A, TUBB4B, NUP133, DYNLRB1, SYMPK, EIF3CL, CCNH, RCC1, PPWD1, PPM1D, STX18, EIF5, ZNF730, PWP2, MCM10, NUCLEOLIN, CSNK2B, NXT1, SMC6, KCTD9, DHX36, CTCF, GPS1,
VMA21, PRC1, TRNT1, CDK11A, ORC5, THOC5, SAP30BP, SF3A2, MED30, RNF20, USP37, LCE2C, MAX, MASTL, TRIM48, MED27, H2AC14, ENY2, POLR3B, ZNF763, NGDN, NSA2, NRBP1, MED28, PSMB7,
RAB10, GTF2H1, SAMD4B, UTP11, PRPF40A, POLR2E, RNF113A, RPL35A, MCRS1, SCFD1, TFRC, LCE1F, NCBP2, EXOC2, SSU72, UBB, ZNG1A, GEMIN8, MED12, COIL, RBBP4, AGR2, ABCF1, SEC61G, TFIP11,
RMI1, U2AF1, ARCN1, CHD1, ACTR2, RRP12, SRP9, GOLGA6A, PYROXD1, YWHAE, RPP14, NOP14, UBE2D2, ANAPC5, ZPR1, KANSL2, ACACA, CXXC1, USP5, PDRG1, RPS27A, RUVBL1, FNBP4, TEX10, CHAF1A,
ATP6V1D, H2AC16, DHFR2, DPY30, CCDC38, SMC2, NOL9, CWC22, PLRG1, LSM5, ALG2, EXOSC7, NVL, TAF12, FNTB, RFC4, POLR3E, PCF11, CIAO2B, POP1, SRCAP, ETF1, BOP1, RACK1, EIF3M,
BUB3, FBXO5, ATP6V1H, SRP68, EXOSC2, BCCIP, SLC39A7, NUP155, XRN2, EEF1AKMT1, GARS1, ZWINT, ANKRD49, MCM4, KRTAP4-2, ARHGEF35, H2AC17, WDR18, LYRM4, TPTE2, CEP192, NPM1, TANGO6, RAF1, MED22,
EMC7, NOL10, UTP14A, TOX4, MMS19, PNO1, HAUS2, PSMD14, RACGAP1, H2AC15, U2AF2, ASH2L, CENPU, VPS28, VCX2, CHMP2A, ACO2, ORC4, NFYC, DCTN2, TIMELESS, LIN52, EIF2S1, SNRNP27, SKA1,
ATP5PB, RRS1, BACC1, PSMG3, HUWE1, ANKRD36, MED17, CDC73, GTF2A1, RBBP6, HTATSF1, RAD21, GNL3L, H2BC13, SLC25A5, ADSS2, UBE2C, SRRT, BMS1, KRTAP5-6, TPT1, POLE2, ERCC2, RPP30, DSCR4,
SNW1, TBL3, GEMIN5, NHP2, RPL22, MIS18BP1, KARS1, EFL1, WAC, PPIL4, AQR, UBA2, NDUFS2, FNTA, CHMP3, HAUS1, VARS1, UROD, NCOA6, ZNF98, PGAM4, WDR12, UTP23, YBX1, STXBP3,
GPN1, ZBTB35, MTHFD1, NOPCHAP1, MICOS10, CDK7, MEPCE, GRPEL1, TSR1, RASA4, EIF3H, DONSON, COX20, DHX8, PABPN1, GBF1, GTF2H4, MCMDC2, CYB5R4, PMF1-BGLAP, LSM11, RAD1, MFAP1, GEMIN7, ZNF429,
ILF3, RPAP2, ORC1, PRB1, NDUFB9, TAF1A, NSMCE4A, EEF1B2, WBP11, CDC6, COPS4, METAP2, WDR48, FAM32A, NUDCD3, PIK3CA, VIRMA, WDR3, MT1E, TAF2, EIF3G, TAF10, HSFY1, CHERP, PPP1R8,
CTPS1, MYBBP1A, PISD, RIOK2, ATP1A1, RBMX2, METTL16, FBL, SUPT5H, RRP1, AHCY, HAUS8, GTF3C1, RTEL1, CSTF1, LDHA, FURIN, BRF1, PSMA4, MRPS5, ZNF141, INTS4, ACTR6, ZNF729, CPSF2,
DSN1, DET1, USP17L5, ZNF574, CLNS1A, CCT2, CDCA8, POP4, EWSR1, HNRNPC, KRTAP5-1, YWHAZ, KCMF1, RNGTT, PABPC1, CHAF1B, UBE2D3, DIMT1, EXOC1, GTF3C2, ALG1, NCAPD3, PNPT1, SF3B5, ZMAT5,
ELOB, CHMP6, MT1B, PTTG1, POLR1B, ESS2, TFDP1, DSTN, GPKOW, ISY1, NSMCE1, PAF1, RBM19, NOM1, CPD, ARL4A, UXT, HINFP, MAGOH, FCGR1A, H2AZ1, ZNF335, NUP50, SUGP1, MCM3AP,
PSMG4, RPS25, CDX2, TMED10, RAC1, FARSA, PRDM10, AFG2B, WTAP, CENPL, ACTG1, NSMCE3, SKA2, SLC7A1, MCM3, YAE1, DDX51, SSX1, THOC3, NRDE2, RPF1, SMG7, DDX27, EXOSC3, HAUS4,
NDC80, RAB28, FTSJ3, HJURP, RRP15, EXOC5, CDCA5, TTI1, MZT1, CHORDC1, KRTAP21-1, TIMM13, BAP1, TAF1C, ALG1L1P, WDR5, RNPC3, RPP38, RPE, ZBTB17, COPE, BRF2, MKI67, SAP18, POTEJ,
POLD3, RFT1, IGLON5, SBNO1, MRPL34, PPP1R15B, TVP23C, TMEM258, YJU2, PPP1R7, VCF2, DDX42, DUXA, CDIN1, VPS35, SUMO1, EIF1AY, DNAJA3, TUBGCP2, NDUFAB1, CACTIN, LCE2D, CRCT1, RAE1, SLC25A3,
NCAPD2, ARF4, TTK, POLR3K, PRPF18, DEFB4A, POLA2, PCID2, SRRM1, CYCS, ATXN10, NFS1, CAPZA2, IFITM3, IPO11, WDR70, MDM2, EIF4E, PSMD13, HARS1, CINP, GTF2H2C, SNAPC5, VDAC2, TIPIN,
EIF1AX, GJA1, NFRKB, TUBA1B, TGS1, GTF2E2, NDUFAF4, SDHB, NUFIP1, EGFR, RNPS1, ANAPC11, CDK12, ARL8B, PRPF6, USP10, COX17, MYBL2, BRIX1, RPS29, MCMBP, TMEM167A, TMEM168, TPTE, DEFB114,
ALG10B, ELAC2, DYNC1H1, RINT1, MTRF1L, MCTS1, ABT1, GEMIN6, PCDHA12, SNRPB2, DPH3, SNAPC2, YY1, GAR1, GGTLC1, POLE, SFPQ, EIF5B, CIAPIN1, NUP88, DDX46, KATNB1, USPL1, FAR2, DCTN5,
NASP, MED18, NOL11, NUP214, RPL37, RRP7A, TRPM7, SETD1A, PPM1G, EEF1A1, LONP1, ZCCHC9, LIMS3, HDAC3, ATP5MG, NOC2L, MAPRE1, MCPH1, PREB, MDM4, EIF3C, OPA1, RPL35, CCDC90B, TUBGCP6,
POLD2, CHMP7, SPRR1B, SPCS3, MBTPS1, YTHDC1, DEXI, SRPRA, VMA12, GINS3, PCDH11X, CRKL, TRMT11, CIMAP3, TTF1, MRPL41, PFDN2

Screen: Cell-essential genes in LS513
Genes with a Scaled Bayesian Factor (BF) greater than 0 were identified as fitness genes (hits) for this cell line in this CRISPR screen. The modified BAGEL analysis computed gene-level BFs by the sgRNAs by averaging them instead of summing them. A 5% FDR threshold was used.
Cells: LS513 (Cecum Cancer Cell Line)
Setup: Timecourse, 14 Days
Phenotype: cell proliferation
